Organism: Homo sapiens
Source: CM4AI KOLF21J CRISPRi Gene Perturbation Atlas, Harmonizome

Up-regulated genes (260):
CLEC5A, FER1L5, C3AR1, GPRC5D, CLEC14A, PCDHGB5, CFH, SPATA46, MOB3B, MYMK, KDM4C, KLRK1, FGF16, FGFR1, ABCB11, SLC25A45, CEP57L1, FAM149B1, WDR64, EZHIP, OR10A2, SLC31A2, OR2AG2, KNG1, SPINK1,
SLC22A24, ABCA10, DDX59, LAMB3, ADH1B, NPR2, CRLF2, ISL1, ADAM7, FBXO47, IL22RA1, HIVEP3, HOATZ, KRTAP5-7, ACOT1, SIGLEC11, CD79A, NPRL2, CLXN, NPBWR1, ELMOD3, WASF3, TEX12, TXLNB, FER1L6,
DLX3, KRT23, GK5, AGBL4, GUCY1A1, OR6C3, ASCL1, MSX2, C9orf152, VWA3A, GARIN1A, ARHGDIG, TESPA1, LIN7A, GALNTL5, CDKL2, CPLX1, KLHL1, MYOM3, UGT1A9, NLE1, C11orf16, ERFE, OR52N5, BTBD16,
PTPRC, GPAT2, KLHL33, IGSF22, SDSL, HSD17B13, IL19, FBXL22, TRIM31, TAS2R5, PRSS57, PTPN22, OTOP2, ACOX2, VWA7, RNH1, SIM2, SPRR1B, SIGLEC7, MRPL53, PDE6A, NPFFR1, PTP4A1, SHISA8, GRAP2,
SMYD1, ADAM20, CLIC3, SLC6A20, OSTN, CFAP107, MUC5B, FGL1, CNKSR2, PSMB10, PIK3R6, CCDC187, ERI2, IFNE, GSG1, DRC5, BTC, FPR1, CLEC20A, CASTOR1, ETV7, OR8S1, SLC28A3, BAAT, HNF1B,
GOLGA8T, PCDHGB1, CRCP, VPS53, PCDHGA11, LHX6, RIF1, ZEB2, PCDHA8, INPP5D, RETREG3, INSM1, DOCK2, MSRB2, H2BK1, TGM1, CMPK2, GLT6D1, THTPA, GC, CAVIN1, ACE2, GFI1, ACTL10, KPNA6,
NPAS4, ACYP1, PSMA8, CIMIP5, SLC22A25, GNA15, EFR3B, RTL5, P2RX3, TG, POU4F1, TCIM, ERAP2, C22orf31, STIM2, SPINK6, SLC18A3, FAM153A, CIMIP2C, DLK1, PRSS53, PCDHA5, DEFB109B, SACK1A, IRX6,
CARD18, IZUMO3, PMP2, MUC20, FKBPL, VCAN, TLX2, SPINT4, DPPA3, RNF223, RGN, TUBAL3, CIB4, GATA3, SGCA, ZNF267, DUOX2, ALDH1A3, MIP, CD177, ADAT3, SLC7A9, MATCAP2, SPRR2G, GAS7,
CALR3, COX8C, CELA1, LRRN4, MS4A13, SPEGNB, PKIA, ELOVL3, FGFBP2, CD22, TRPC5OS, LGALS2, ADAP1, REEP1, RCBTB2, NIPAL4, GATA2, GP5, WNT8A, TAS1R1, HEXIM1, RHOXF2, LY6L, KLK7, OR2B11,
PNPLA1, C10orf105, B4GALNT1, TXNDC8, ACKR2, C9, PKP1, PLCXD1, NOX3, CTSS, PGA5, ADRA1A, UBE2W, FAM240C, LENEP, C5, TEX101, KCNA2, GPR132, LOC107986837, FAM167A, CARD9, DYTN, ISX, SLC4A1,
CCDC116, BTN1A1, CARD6, LRTM2, OR56B1, NOTCH3, WFDC8, VWA3B, ITGA6, RHBDL3

Silenced gene: TOR3A
